# AD-82-OW73_0.1uM

Organism: Homo sapiens
Source: Harmonizome dataset NIBR DRUG-seq U2OS MoA Box Gene Expression Profiles
Set type: drug perturbation
Association: gene-drug perturbation associations by differential expression of gene following drug perturbation
Measurement: gene expression by RNA-seq

Dose=0.1uM, 4-[6-Tert-butylsulfonyl-7-(2-methoxyethoxy)imidazo[1,2-a]pyridin-3-yl]-6-chloropyridin-2-amine, Receptor-Interacting Serine/Threonine-Protein (RIP-2) Kinase 2 Inhibitors;SELECTIVE INHIBITOR OF RIPK2 targeting RIPK2 (Novartis, 145949517)

Increased expression (9):
- RPS2 (ribosomal protein S2)
- MT1E (metallothionein 1E)
- TMSB10 (thymosin beta 10)
- PPP1R14B (protein phosphatase 1 regulatory inhibitor subunit 14B)
- PFN1 (profilin 1)
- MDH2 (malate dehydrogenase 2)
- MRPL13 (mitochondrial ribosomal protein L13)
- NME1 (NME/NM23 nucleoside diphosphate kinase 1)
- NDUFC2 (NADH:ubiquinone oxidoreductase subunit C2)

Decreased expression (2):
- MAGED1 (MAGE family member D1)
- UBE2C (ubiquitin conjugating enzyme E2 C)

Link: https://pubchem.ncbi.nlm.nih.gov/compound/145949517
